# Up-regulated Genes In SCA6 iPSCs Vs Control iPSCs GSE85347

Organism: Homo sapiens
Source: Enrichr library HDSigDB Human 2021
Set type: gene signatures collected for Huntington's disease research
Resource: https://www.hdinhd.org/

Genes (35):
CDK18 CGREF1 CSRNP3 ELAPOR2 FILIP1 GNAS IMPDH1 JAKMIP2 KRTAP3-3 LHPP LRRC14 LSMEM1 METTL27 MINK1 MRC2 MYOM2 NAAA PIMREG PKIB PMS2 RCAN2 RNF112 RNF212 RTN4RL1 RWDD2B
SDC3 SLC25A23 SNX24 TFDP1 TFDP3 THSD7B TMEM163 TRIM58 UBD UBE2QL1

Study: GSE85347
